Set: CRCGN015_HEPG2_48H:I02
Species: Homo sapiens
Database: Harmonizome dataset Carcinogenome Chemical Perturbation Carcinogenicity Signatures
Description: benzyl-alcohol 33.32 um perturbation at 48 h in HEPG2 (Carcinogenome)
Set type: small molecule perturbation
Association: gene-small molecule perturbation associations by differential expression of gene following small molecule perturbation
Measurement: gene expression by L1000 assay

Increased expression (1):
- DNMT3A (DNA methyltransferase 3 alpha)

Decreased expression (3):
TM9SF3, ALDH1A1, CYCS
